# SB-203580

Organism: Homo sapiens
Source: DSigDB
Evidence: expression signature from Connectivity Map microarrays

Down in MCF7 cells (2):
EIF5A, ENO1

Up in PC3 cells (1):
APP
